Organism: Homo sapiens
Source: Enrichr library RNAseq Automatic GEO Signatures Human
Set type: genes differentially expressed between conditions of a GEO RNA-seq study

Up-regulated or higher (250):
PDGFRA, TRAF1, CD69, GBP5, LRP12, PDGFRB, GZMB, ACTG2, GZMA, ITGA7, LPAR2, VWF, KRT17, PLAUR, ITGA2, ADAMTS3, NAV1, NISCH, CTSL, HPSE, CCL4L2, CLCA4, SH3KBP1, FCER1G, ARHGAP26,
NRCAM, NEK6, TRAC, SPOCD1, RARG, LAMB3, ITGB2, HBEGF, LMLN, OTOGL, AP000769.1, HAVCR2, FGF23, ICAM1, ZFP36L1, TNFSF4, TGM5, ITGA9, CMKLR1, ADARB1, NRP1, MAMLD1, TM4SF1, HOMER2, ETHE1,
CTSB, IL2RA, COL1A2, TRPV2, PBX4, GBP2, ITGB5, STARD8, PBXIP1, DOK3, DUSP7, PTGS1, RP11-61L23.2, GRAMD1B, GMIP, ITGA6, ZNF80, TRIB1, UNC13A, RAPGEF3, DOCK10, DGKD, RHOBTB3, GBP1, NPC1,
STAB1, SLC6A6, CCL3L3, MMP14, CTSG, GIPR, CDKN1A, ADAMTS4, DUSP6, CTSW, DCSTAMP, SYTL4, HCST, CORO2B, GNS, CORO1A, LAT2, CPHL1P, GPR132, AC073135.3, SMIM24, INHBA, MYEOV, TNC, TRBV27,
RGS16, LRP10, BTG2, EMP1, CD300C, PTGES3P1, KCNN4, TLNRD1, HLA-E, RUSC2, CD9, PCDH12, GNG11, CD44, NPR3, EGR1, SLAMF7, EGR3, LASP1, ARHGAP9, LOXL3, LIF, ARHGEF3, SLCO2B1, EXOC3L2,
CD93, SMAD3, SPRY2, CLIP2, CYP19A1, CDC42EP3, QSOX1, MRTFA, IRAG1, TIE1, KCNN3, PKDCC, SERPINB3, RNF122, DDIT4, CCL4, LONRF2, BTBD19, F11R, IL6, FMNL3, MRC2, RP11-872D17.8, RHOC, SNX30,
CHI3L1, SLC2A3, SELP, TNFAIP2, SERPINB2, ZFP36, SLC12A8, SMAD7, ADGRE5, ASAP2, FER1L6, KCNJ11, NTRK1, SCPEP1, ADGRE2, PRG2, COL6A3, DUSP1, RDH10, KIF21B, SORBS2, NR4A3, TXNDC2, NDRG1, NRGN,
WLS, FCGR1BP, NTRK3, HGD, PPFIBP1, SH2D3C, NR4A1, ITGA5, TBXA2R, CFAP161, CCL1, GABRE, SPP1, AIM2, GSN, XIRP1, SLC34A1, CLSTN3, CALCOCO1, TMSB10, CXCL8, EGR2, TEX264, DRC9, PLXND1,
TGM2, CD276, BHLHE40, CCL2, IER2, KCNMB1, CD300A, A2M, TNS3, OCSTAMP, ST3GAL1, ISY1-RAB43, PLXNB2, RGS13, CCL3, ITGB1BP2, ADORA3, ANTXR2, ATP2A3, UBXN11, FSCN1, FRG2C, IL2RB, IL15RA, ACTA2,
LTBP3, RNASET2, RGS2, HLA-B, HDAC9, CSMD2, GLIPR1, CCN1, PHLDA1, CSRNP1, HORMAD2, TIMP1, PIM1, ATP9A, PLB1, RTN2, KRT79, FHOD1, PIP5K1C, FOSB, MCF2L, RP11-544M22.13, PRF1, RASGEF1C, CYTIP

Down-regulated or lower (250):
DHFR, AQP1, ERCC6L, IGFBP5, AC243587.1, TFR2, NCAPG, CPEB1, SKP2, E2F2, TMEM97, POGK, GEMIN5, KIF4A, RCL1, COA7, HMBS, CCNA2, WDR3, CDCA2, MTFR2, RBBP8, HJURP, RNF144A, RUMY2,
CDCA3, MCM7, RYR3, AMER1, NUP107, SLC25A37, RUMY3, ATAD2, URB2, OIP5, CEP55, PLD6, KIF23, KIF7, NFIA, KNSTRN, DHX33, STAMBPL1, IPO5, GYPB, BUB1B, MYC, POLR3G, MYBL2, LRRC7,
NDC80, CABLES1, ENOX2, ASPM, MANEAL, ABCB10P3, FOXM1, COL6A5, ERMAP, UNG, FANCI, HSPE1P3, MRTO4, ZNF589, ANKRD27, HMMR, SKA1, ARHGAP19, RRP15, MYBL1, KCNQ5, RRM2, GABRB2, NETO2, IGLL1,
TTK, CSE1L, NPY1R, MELK, MYO5B, CLSPN, GLUL, POLR1E, RAD54L, RPL12P38, CCNB1, MCM10, BRI3BP, EXO1, CENPF, TIPIN, CA1, SHCBP1, FBXO5, UTP20, SRM, PRDM10, RCC1, EPAS1, NOLC1,
CIP2A, BIRC5, GABRA6, SULT1A4, LTV1, SORD, PUS7, PBK, PLK4, SORD2P, DLGAP5, RHAG, PAICS, SOS1, ID4, BUB1, FXN, KIF11, PPA1, KIF2C, NDC1, DCDC1, LEPR, DUT, AURKA,
ISCA1, RSAD2, EXOSC5, TPX2, IMPDH2, RHCE, TOP2A, GCSH, PFAS, ONECUT2, GINS2, EPB42, STXBP6, GINS1, HMGB2, PLK1, RUMY1, FANCD2, SMC2, UBE2C, PRMT3, SKA3, BRCA1, CDCA7, ZNF480,
CDCA8, PCLAF, XK, RRP1B, SACK1D, DDX21, SPDL1, PRKN, NUCKS1, KIF14, TTF2, ODC1, AURKB, TRIP13, PPAT, EBNA1BP2, STEAP3, CDC45, GFI1, NOC3L, DIS3L, SLC19A1, HASPIN, HSPE1, RAD54B,
ANP32B, CDK1, ATIC, CNRIP1, LHFPL2, ARHGAP11A, PUM3, XRCC2, GTSE1, RACGAP1, GYPA, PLEKHA7, NPM1, CKAP5, NEIL3, OSBP2, PRC1, RUNX1T1, KIF20A, TMPO, PAK1IP1, RHD, NCAPH, HMGN2P3, EPB41,
MBNL3, RUMY4, GYPE, HMGB3, SLC40A1, RFC3, CDC25A, KLF1, MKI67, CMPK2, CENPA, DDX18, EPHB4, MEX3B, HMCN1, ANKLE1, ST6GALNAC5, DNAJC6, HSPD1, PM20D2, HMGN2P5, SASS6, MCM3, DEPDC1B, CFAP97,
DCLRE1B, STAM, FAM111B, LRIG3, POLR1G, MPDZ, KIAA0040, CKS1B, INCENP, AIRIM, CDC20, CTNNBL1, DDIAS, TYMS, HMGN2, MYH10, NLN, HEMGN, FREM1, BLM, CHEK1, MAD2L1, NUSAP1, CDCA5, TICRR

Gene list: Mkl1 Augments Megakaryocyte Srf GSE112277 3
Study: GSE112277
